Organism: Homo sapiens
Source: DSigDB
Evidence: expression signature from Connectivity Map microarrays

Up in HL60 cells (2):
- SLC16A3 (solute carrier family 16 member 3)
- NCKAP1L (NCK associated protein 1 like)

Up in MCF7 cells (1):
CYP1B1

Up in PC3 cells (1):
- CYP1B1 (cytochrome P450 family 1 subfamily B member 1)

Compound: ricinine
